Gene set: KCNN4 knockdown 96h MCF7
Species: Homo sapiens
Database: Enrichr library L1000 Kinase and GPCR Perturbations
Set type: genes differentially expressed after knockdown, knockout, mutation or overexpression of the named gene
Resource: https://clue.io/

Up-regulated or higher (300):
DTX3, DNAI7, ASIC3, UNC119, APOC1, ANKHD1, GOLGA6A, CDIPT, NLRX1, ESPN, GJA8, PDE7B, RABGGTA, MEF2C, P2RX2, CDKL5, PRDM9, ASB7, DBP, PEX11A, PLEKHA4, EHBP1, RPS24, RREB1, CERK,
CCDC40, RPH3AL, DEF8, LRIT1, TBCCD1, NKAIN1, RPS23, PPIA, QTMAN, KCNAB1, KCNE1, ADARB2, MKRN2, LPCAT3, UQCC1, ZPR1P1, ABCC2, DRD2, KCNJ5, APEX2, GJA9, TDRD1, ZNF384, GMDS, CTAG2,
IFT56, ABHD10, RNF185, APOE, FLJ20712, CPSF1, ADGRE1, GFRA3, RAB27A, PRY, TUB, MON1B, UNC119B, ADCY1, MAML1, ADAMTS13, CSNK1G1, ACTL8, RBMX2, MFSD11, FAM120A, BMP8A, RUSC2, RPS12, GABRB2,
PAFAH1B2, PTTG1IP, MAU2, RPS3A, AGBL2, ALPK1, OR3A1, FRS3, MAPKAPK5-AS1, KAT2A, MYL9, BMP8B, FKBPL, ST8SIA2, CFAP74, ZNF280A, MTNR1B, NSUN5P1, COL17A1, RPA4, RPL23A, MRNIP, TRIM32, MS4A2, OR51E2,
TRPM3, CC2D2B, DIS3, TRIM9, MRPS7, TMEM186, ADAMTS12, FOLR3, AARS1, MMP27, RPGRIP1, AIRE, ACSM1, PDIA2, PRAMEF11, SPTLC3, INE1, CDK6, IRGC, OPRD1, TBC1D12, LOC100507164, SCARA3, HNRNPM, LOC644450,
RBM28, ZC3H7B, SPAG6, RPL12, SSX7, FGF20, RDH16, RARB, RARS1, RPS19, EGF, DRD5, WNT2B, SULT1C2, ROR2, SOSTDC1, PRKACA, RIF1, EEF1A1, OTUD7B, CYP2R1, RPL23AP53, TREM2, AGRP, SPPL2B,
ELP6, RPS18, SLC16A4, ME2, LINC00328, FBXW10B, PDE1C, KDELR2, PPIP5K1, CHST5, FBXW4P1, WDR74, RPL32, FAM182B, RSPH14, RPS4X, POPDC2, ADSL, RPL27, DPH5, PSMD5, RPLP0, GOLGA1, DZANK1, HNRNPDL,
LOC399491, SRPX2, TBCB, UCHL5, C3orf36, RHBDL1, HIPK3, CHRNA4, EDC3, SPATA6, ULK4, CXCR2, FRMD1, IKBKG, CUX2, WNT8B, PCDHGA8, EFNA2, KRT19P2, BAGE, BRMS1, APH1B, ERICH1, PIGP, RPS15A,
TTYH1, GPSM3, RPL7A, RBMXL2, NECAB3, RTCA, PTPN7, ENY2, SNX29, STRN4, UBQLN3, SLC24A1, MSLN, ALDOC, MTNR1A, VAMP4, MGAT5, CA12, MC3R, PSMB1, CUL9, FEM1B, KIF3B, NUP155, DHX29,
FKBP14, MTHFD2L, DCAF1, NFKB2, ANKRD2, RAC2, APOD, TTC4, PKD1L1-AS1, ALKBH1, NF1, GRID2, DTWD1, CHMP5, TWNK, TAF13, APOL5, RPL41, ABCC6, SOX2, UBP1, LMOD1, PGLYRP1, CTAGE11P, CHAT,
PCYT1A, RHPN1-AS1, TNS1, CBS, RAD17, APOO, AKAP4, NDUFV1, SLC9A3, NPY6RP, PCDHA9, SMPD2, TSSK1B, SYT12, HEXA, HAS2, ZNF235, RNGTT, TBX5, BIN3-IT1, UNC50, NCKIPSD, TRIM44, POT1, CELSR1,
NFKBIE, NPR2, SLC6A11, ABITRAM, PPP1R2C, USE1, B4GALNT1, WNK1, CETN3, ARFGAP3, KCNK15, ALX4, GUCY2D, CAPRIN1, NRL, WNT11, NDST1, EI24, IQCK, GCKR, C22orf31, KIAA1654, SPTBN2, NDUFB6, DIO3

Down-regulated or lower (300):
ZNHIT1, ANGPTL3, TTC3, PLEKHJ1, PAWR, LINC00574, LIM2, SLC35A3, NRIP1, ARHGEF7, MORC3, RAB11B, STMN3, MAFB, IGF2R, REST, RCVRN, SCN2B, MAG, NISCH, TUBD1, LRAT, ACKR2, GATA3, DEFB4A,
MBL1P, ZNF623, EVX1, COL6A1, SPAG4, CARD10, RBP3, NRP1, HCN2, NRF1, ACTA1, CRHR2, DZIP1, SLC61A1, ZNF667, FXYD6, VPS51, HNF4A, MAP1A, SIK2, CKB, TUT7, BMPR1A, YY2, KLK13,
MRPS35, VPS54, MOBP, H1-4, ICOSLG, MYOD1, ILK, TMEM151B, MYL3, ZNF221, BMP7, GPR75, NAE1, OAZ1, TRIP11, MYH6, SLC5A6, CEACAM21, SQSTM1, GRIN2B, ZNF79, PRKCA, SLC44A1, H2AC15, FEZ1,
KSR1, CSN2, OSBP, CYP2C9, ATP6V1D, ITIH1, RNF122, C2orf72, TCL6, NOS3, TRIP10, VASH2, RWDD3, FLT3LG, SPATS2L, PLPPR3, PCDHA2, TRAV8-3, ALLC, CRMP1, NDUFS7, ZNF266, MOSPD3, PSMC4, TFDP3,
ANKMY1, PAK1, MATN4, ZNF510, RAP2B, TCF3, NSMF, NCOA3, MAGEB3, RDH8, OR10H1, KIF20B, UPK1A, LPAR2, CUL2, MSRA, RNF186, MARK2, ENSA, ZNF813, FOXE3, KALRN, ERBB3, ZFP69B, MCF2,
FZD5, TBC1D22B, NEFL, GNPDA1, BPY2, PHF20L1, GORASP1, DNASE1, GATAD1, RABGAP1, USP53, KCND1, PAN2, RBM15B, RASSF2, ENTPD5, SLC9A5, PBRM1, IVNS1ABP, ACHE, LYPLA2P1, AGFG2, DCLK2, PSMD7, SLC9D1,
RASL12, AKR7A2, ADAM11, RNMT, GTF2IRD1, COX16, ITGA1, MITF, STK25, WDR59, LHX5, PCDHA10, CA5B, KLHL21, PPP2R5C, DCUN1D4, AVIL, SAE1, TTC1, ASMT, CCL22, LUZP2, BPHL, TUBB7P, PCDHGB5,
SLC35C1, RPS29, LGMN, GPATCH4, EPCIP, HRH3, NYX, IL3RA, BNIP3, KANSL1L, CAT, TNFRSF21, PAGE1, TP53, YIPF4, IQCE, ATP5MC2, ENDOG, LIMK1, TRPC1, IGHG1, ARSD, TRGV5, PIP5K1C, KCNC4,
TRBV10-2, CNMD, VPS35L, HMGA2, GSTP1, ZNF197, BCAS1, CA7, NPEPL1, ZNF639, STAT2, PAK3, PLOD3, DIABLO, MGAT4C, ENTREP2, MYLK, ZNF350, N4BP3, LUZP1, SLC35B1, CCL17, MAGI1, ARHGEF10L, TAS2R7,
MAFK, SORT1, FASTKD4, WASHC5, GDF15, CLCC1, TRIM45, RBM34, POU2F3, NAGPA, KLHL20, GPR35, CLUH, MON2, CD2BP2, NAP1L2, FBXO24, EIF4G2, GMCL1, ZKSCAN1, PFKFB4, RAB40A, EFCAB14, SERPINB6, NPDC1,
GTF3C4, HEYL, CLSTN3, PPIL6, PPIEL, ITGB5, LPAL2, LHFPL2, RBM25, RAB2A, ATXN7L1, POTEKP, EPM2A, SMAGP, SARDH, ZNF696, PXN, FGFR1, ZNF132, JAK3, NOD2, VPS8, KLHL28, ALDH8A1, PHLPP1,
DICER1, PROZ, MED31, GDF5, PLEKHG3, IREB2, PRRC2B, CLTC, RASA4, CNGB1, MAN2C1, DKFZP586I1420, DDX17, GRN, RC3H2, ZNF273, YKT6, TMEM254, LDB3, RNPEPL1, KLHDC10, CYP2W1, CDK10, MCM4, ARHGEF4
